BRD-A41692738_TGX-221_HS578T_3_h_0.04_um
Homo sapiens, Harmonizome dataset LINCS L1000 CMAP Signatures of Differentially Expressed Genes for Small Molecules

Set type: small molecule perturbation
Association: gene-small molecule associations by differential expression of gene following small molecule perturbation
Measurement: gene expression by L1000 assay

Increased expression (22):
1060P11.3, ABHD4, ACKR3, ADH1B, BAMBI, BLNK, CCNG2, CDC25B, DCN, DEFB1, DNAJA3, EMX2, FGFR2, GPX3, ID2, PTGIS, RAB4A, RNASE4, SOX4, SPINK1, SPON2, ZBTB20

Decreased expression (43):
ALDH5A1, AREG, CCL2, CCND1, CD3D, CTTN, CXCL8, DKK1, DUSP6, FGF13, FOSL1, GAL, HBEGF, HMGA2, IGHM, IGL, IL13RA2, JUN, LDHB, LGALS3BP, MAGEA12, MAGEA3, MAGEA6, MALL, MAP7,
MYC, NUP98, PHLDA1, PHLDA2, PLAUR, POPDC3, PRKCH, RBM34, RGS4, RRS1, STAT1, STC2, TIMM9, TLR4, TSPAN8, TUBB6, XIST, XK
